LJP006 HME1 24H-PD-0325901-0.37
Homo sapiens, Enrichr library LINCS L1000 Chem Pert

Set type: genes differentially expressed after treatment with a drug or compound
Resource: https://clue.io/

Up-regulated or higher (147):
- ABHD4 (abhydrolase domain containing 4, N-acyl phospholipase B)
- ACKR3 (atypical chemokine receptor 3)
- ACTA2 (actin alpha 2, smooth muscle)
- ACTG2 (actin gamma 2, smooth muscle)
- AHNAK2 (AHNAK nucleoprotein 2)
- ALDH2 (aldehyde dehydrogenase 2 family member)
- ANXA4 (annexin A4)
- AOPEP (aminopeptidase O (putative))
- ATF3 (activating transcription factor 3)
- ATP1B1 (ATPase Na+/K+ transporting subunit beta 1)
- ATP1B3 (ATPase Na+/K+ transporting subunit beta 3)
- BLNK (B cell linker)
- BLVRB (biliverdin reductase B)
- BST2 (bone marrow stromal cell antigen 2)
- BTG1 (BTG anti-proliferation factor 1)
- BTG2 (BTG anti-proliferation factor 2)
- C1R (complement C1r)
- C1S (complement C1s)
- C9 (complement C9)
- CA12 (carbonic anhydrase 12)
- CCDC92 (coiled-coil domain containing 92)
- CD24 (CD24 molecule)
- CD47 (CD47 molecule)
- CD58 (CD58 molecule)
- CDKN1A (cyclin dependent kinase inhibitor 1A)
- CDKN1C (cyclin dependent kinase inhibitor 1C)
- CELF2 (CUGBP Elav-like family member 2)
- CFB (complement factor B)
- CLU (clusterin)
- COL1A1 (collagen type I alpha 1 chain)
- COL1A2 (collagen type I alpha 2 chain)
- COL3A1 (collagen type III alpha 1 chain)
- COL5A1 (collagen type V alpha 1 chain)
- CREG1 (cellular repressor of E1A stimulated genes 1)
- CRYAB (crystallin alpha B)
- CSRP2 (cysteine and glycine rich protein 2)
- CXCL2 (C-X-C motif chemokine ligand 2)
- CYB561 (cytochrome b561)
- CYP1B1 (cytochrome P450 family 1 subfamily B member 1)
- DCN (decorin)
- DSTN (destrin, actin depolymerizing factor)
- DUSP1 (dual specificity phosphatase 1)
- EFEMP1 (EGF-like fibulin extracellular matrix protein 1)
- EFNA1 (ephrin A1)
- EPHX1 (epoxide hydrolase 1)
- ERBB2 (erb-b2 receptor tyrosine kinase 2)
- FADS1 (fatty acid desaturase 1)
- FADS3 (fatty acid desaturase 3)
- FBLN1 (fibulin 1)
- FHL1 (four and a half LIM domains 1)
- FILIP1L (filamin A interacting protein 1 like)
- FTH1 (ferritin heavy chain 1)
- GADD45B (growth arrest and DNA damage inducible beta)
- GPNMB (glycoprotein nmb)
- GRN (granulin precursor)
- GSTM3 (glutathione S-transferase mu 3)
- H1-2 (H1.2 linker histone, cluster member)
- H2BC5 (H2B clustered histone 5)
- HEG1 (heart development protein with EGF like domains 1)
- HLA-B (major histocompatibility complex, class I, B)
- HMOX1 (heme oxygenase 1)
- HSPB1 (heat shock protein family B (small) member 1)
- HSPB8 (heat shock protein family B (small) member 8)
- ID3 (inhibitor of DNA binding 3)
- IFI27 (interferon alpha inducible protein 27)
- IFI6 (interferon alpha inducible protein 6)
- IFIT1 (interferon induced protein with tetratricopeptide repeats 1)
- IFITM1 (interferon induced transmembrane protein 1)
- IGFBP3 (insulin like growth factor binding protein 3)
- IL32 (interleukin 32)
- IRF9 (interferon regulatory factor 9)
- ISG15 (ISG15 ubiquitin like modifier)
- JUND (JunD proto-oncogene, AP-1 transcription factor subunit)
- KLF4 (KLF transcription factor 4)
- KRT14 (keratin 14)
- KRT15 (keratin 15)
- LAMB2 (laminin subunit beta 2)
- LAMP2 (lysosome associated membrane protein 2)
- LGALS3 (galectin 3)
- LGALS3BP (galectin 3 binding protein)
- MAF (MAF bZIP transcription factor)
- MATN2 (matrilin 2)
- MFAP5 (microfibril associated protein 5)
- MIR22HG (MIR22 host gene)
- MVP (major vault protein)
- MX1 (MX dynamin like GTPase 1)
- MXI1 (MAX interactor 1, dimerization protein)
- MYL9 (myosin light chain 9)
- NDRG1 (N-myc downstream regulated 1)
- NEU1 (neuraminidase 1)
- NFKBIA (NFKB inhibitor alpha)
- NUPR1 (nuclear protein 1, transcriptional regulator)
- OLFML2A (olfactomedin like 2A)
- ORAI3 (ORAI calcium release-activated calcium modulator 3)
- OSR2 (odd-skipped related transciption factor 2)
- P4HA2 (prolyl 4-hydroxylase subunit alpha 2)
- P4HTM (prolyl 4-hydroxylase, transmembrane)
- PALLD (palladin, cytoskeletal associated protein)
- PAPSS2 (3'-phosphoadenosine 5'-phosphosulfate synthase 2)
- PDCD4 (programmed cell death 4)
- PIK3C2B (phosphatidylinositol-4-phosphate 3-kinase catalytic subunit type 2 beta)
- PLCB4 (phospholipase C beta 4)
- PLIN2 (perilipin 2)
- PLPP3 (phospholipid phosphatase 3)
- PLXNB2 (plexin B2)
- PPIC (peptidylprolyl isomerase C)
- PTGIS (prostaglandin I2 synthase)
- QPRT (quinolinate phosphoribosyltransferase)
- RBP1 (retinol binding protein 1)
- RETREG1 (reticulophagy regulator 1)
- S100A8 (S100 calcium binding protein A8)
- SC5D (sterol-C5-desaturase)
- SCARB1 (scavenger receptor class B member 1)
- SFN (stratifin)
- SH3BGRL (SH3 domain binding glutamate rich protein like)
- SIDT2 (SID1 transmembrane family member 2)
- SLC46A3 (solute carrier family 46 member 3)
- SOD2 (superoxide dismutase 2)
- SPON2 (spondin 2)
- SSBP2 (single stranded DNA binding protein 2)
- STAT1 (signal transducer and activator of transcription 1)
- STAT3 (signal transducer and activator of transcription 3)
- STMN2 (stathmin 2)
- SULF1 (sulfatase 1)
- SULT1A1 (sulfotransferase family 1A member 1)
- TAGLN (transgelin)
- TCTA (T cell leukemia translocation altered)
- THBS2 (thrombospondin 2)
- TLE1 (TLE family member 1, transcriptional corepressor)
- TMEM45A (transmembrane protein 45A)
- TNFAIP2 (TNF alpha induced protein 2)
- TNFSF10 (TNF superfamily member 10)
- TNS1 (tensin 1)
- TPD52L1 (TPD52 like 1)
- TPM1 (tropomyosin 1)
- TPM2 (tropomyosin 2)
- TPST2 (tyrosylprotein sulfotransferase 2)
- TRAM2 (translocation associated membrane protein 2)
- TRIM16 (tripartite motif containing 16)
- TRIM22 (tripartite motif containing 22)
- TSC22D3 (TSC22 domain family member 3)
- TUBA1A (tubulin alpha 1a)
- VAT1 (vesicle amine transport 1)
- VAV3 (vav guanine nucleotide exchange factor 3)
- VNN1 (vanin 1)
- YPEL5 (yippee like 5)
- ZMIZ1 (zinc finger MIZ-type containing 1)

Down-regulated or lower (150):
ABL1, AGPAT5, APOBEC3B, AREG, ASPH, ASPM, ATAD2, AURKA, AURKB, AZGP1, BIRC5, BRCA1, BUB1, CCNA2, CCNB1, CCND1, CCNE2, CDC25A, CDC42, CDK1, CENPE, CENPF, CENPU, CHI3L1, CKS1B,
COPS7A, CSE1L, CXCL9, DBF4, DKK1, DLGAP5, DNAJC9, DTL, DUSP4, DUSP5, DUSP6, ECT2, EFHD2, EGR3, EIF4EBP1, EMG1, ENPP1, EREG, ETV1, ETV5, EZH2, F2RL1, FABP5, FANCI, FBXO5,
FEN1, FOSL1, FOXM1, G0S2, G3BP1, GALNT3, GART, GINS1, GINS2, H4C3, HMGA1, HMGA2, HMMR, HOMER1, HSD17B2, IFRD2, IGF2BP3, ILF2, ITGB5, ITM2A, JADE2, KIF14, KIF18B, KIF20A, KLK6,
LBR, LMNB1, LMO4, MAD2L1, MAP4K4, MCM10, MCM2, MCM3, MCM4, MCM5, MCM6, MELK, MMP1, MMP10, MTHFD2, NCAPG, NET1, NETO2, NOLC1, NT5E, PAICS, PBK, PCLAF, PCSK1, PDE4B,
PHGDH, PHLDA1, PHLDA2, PLAT, PLAU, PLCXD1, PLK1, PMAIP1, PNP, PRIM1, PRSS2, PSAT1, PTGS2, PTPN12, RAC2, RAD51AP1, RANBP1, RRM2, S100P, SERPINE2, SH2B3, SLC20A1, SLC6A14, SLC7A11, SMC4,
SOX9, SPC25, SPRY2, SPRY4, SRM, STC1, STEAP1, STX1A, SUV39H1, TACC3, TFPI2, TGFBR2, TM4SF1, TMEM158, TOP2A, TRBC1, TRIB2, TRIP13, UAP1, UBE2S, UPP1, VRK1, YES1, YKT6, ZWINT
